# Cutamesine

Organism: Homo sapiens
Source: Enrichr library LINCS L1000 Chem Pert Consensus Sigs
Set type: genes differentially expressed after treatment with a drug or compound
Resource: https://maayanlab.cloud/sigcom-lincs/#/Download

Up-regulated or higher (248):
ABCC5, ABHD2, ACOT9, ACSL1, ADCY1, ADGRL2, AHSP, AKAP7, AKR1B1, AKR7A2, ALAS2, ALDH1A2, ALDH3B2, ALG8, ANP32A, ANXA3, AP2M1, APOE, ARMCX2, ARPC1A, ATP6V1B2, AUTS2, BASP1, BCAP31, BCL2A1,
BCR, BEX1, BEX3, BSG, BUB1, BUD23, CA11, CAD, CADM1, CAPG, CAPZB, CCDC85B, CCNA2, CCNB1, CD44, CD81, CD82, CDC20, CEACAM6, CEBPZ, CENPE, CHI3L1, CHI3L2, CHIT1, CITED2,
CLIC3, COL4A3, CREB5, CRH, CRISP3, CRYBG1, CTSB, CTSE, CTSH, CXCL1, CXCL2, CXCL3, CXCL8, CXCL9, DCT, DHCR7, DLGAP5, DNAJA3, E2F2, EDEM1, EDNRA, EFEMP1, EIF1AY, EPB41L3, EPB42,
EPHB2, F3, FBN2, FCMR, FCN1, GABBR1, GALNT12, GALNT14, GBP1, GPI, GPNMB, GPRASP1, GPX1, GRWD1, GSTP1, GZMK, HACD1, HBD, HK2, HMG20B, HSPB1, HTRA1, ID1, ID3, ID4,
IGFBP5, IGLL1, IL1RN, IL7R, IMPA2, ITGAE, ITGB2, ITM2A, KCNAB1, KCNK3, KDM5D, KHNYN, KLK2, KYNU, LAMB1, LAT2, LBH, LCK, LEF1, LIPG, LTA4H, LYZ, MAL, MAP3K5, MEIS2,
MICAL1, MITF, MMP3, MMP8, MMP9, MPP1, MSMB, MXRA7, MYL4, MYLK, NAV2, NAV3, NBL1, NDEL1, NEDD9, NEFH, NEFM, NETO2, NFE2, NMU, NOS3, NPTN, NPY, NR3C1, NRIP3,
NSDHL, NUP85, ODC1, OLFM4, OS9, P3H2, PAK1, PBX3, PCP4, PDE8B, PEG10, PGD, PGGHG, PI3, PILRB, PITRM1, PKM, PLA2G2A, PLD3, PLEKHB2, PLPP3, PLXNA2, PMEL, POLR2I, POLR2L,
PPME1, PPP2R1B, PRC1, PRKAR2B, PRKCZ, PSRC1, PTTG1, QDPR, QPCT, REXO2, RHOB, RHOBTB3, RNH1, RPL10, RPL39L, RPN2, RPS4Y1, S100A8, S100A9, SAMD4A, SATB1, SCEL, SELE, SERPINB2, SERPINE2,
SFRP1, SH3BGRL3, SKP2, SLC25A37, SLC2A3, SLC4A1, SMCO4, SNAP25, SNCA, SNX10, SOCS2, SORD, SPOCK1, SPTAN1, SQOR, SRD5A1, SSBP2, STAG3, STK26, STK39, SUSD4, TBC1D4, TBX3, TESC, TGM2,
TIAM1, TIMM22, TLE2, TLK2, TMCC2, TMED3, TMEM147, TMEM158, TNFAIP3, TNFAIP8, TSPAN4, TSPAN5, TSPYL5, TYR, TYRP1, UBE2G2, UCHL1, VAT1, VSNL1, VWF, WDR1, YWHAH, ZNF185

Down-regulated or lower (248):
ABAT, ABCA8, ABCG2, ABHD3, ABHD4, ACLY, ACSL5, ADAM28, ADCY9, ADH1B, ADH1C, ADH5, ADIRF, ADORA3, AGTR1, AHNAK, AKAP12, AKR1C3, ALDOB, ANXA1, AP5S1, APOD, AQP1, AQP3, AQP8,
ARHGAP29, ARNT2, ASPH, ASPN, ATF3, ATF4, ATF5, ATP5IF1, BAALC, BHLHE41, C3, CA12, CA2, CAPN2, CARD10, CASP10, CASP8, CCL2, CD14, CD163, CDC25B, CDHR5, CDKN1B, CEACAM1, CEP57,
CFB, CFH, CFI, CGRRF1, CHRDL1, CHST15, CLIC4, CLIC5, CLU, COL3A1, CP, CRIP1, CXCL12, CXCL14, CXCR4, CYBRD1, DAXX, DCN, DDX3X, DHX32, DNAJC7, DOK5, DSP, EDN3, EEF1A2,
EGR3, EIF5, EMP1, ENPP2, ESR1, F2RL1, FABP1, FABP4, FASTKD5, FBXL12, FCRL2, FEZ1, FMO5, FZD6, GADD45A, GAS1, GCNT3, GMFB, GNG12, GOLT1B, GPC4, GRAMD1C, GRB7, GREM1, GSDMB,
GUCA2A, HEATR1, HEPH, HERC6, HERPUD1, HLA-DRA, HMGCS2, HOXB7, HOXD1, HPGD, HSD17B2, IER5, IFI27, IFI44, IFI44L, IFI6, IFIT1, IKZF1, IL10RA, IL17RB, INHBB, INSR, IQCK, IQGAP2, IRF7,
ISCU, ISG15, ITGB4, ITM2C, ITPRID2, KIAA0040, KLF4, KRT10, KRT17, KRT20, LGALS4, LIMS1, LPL, LYPD1, MAFB, MAPK13, MCL1, MDK, MECOM, MEP1A, MERTK, MEST, METRN, MFAP2, MS4A4A,
MSRA, MT1F, MT1M, MUC16, NAT1, NBPF10, NCK1, NES, NFE2L1, NPTX2, NPY1R, NR5A2, NTRK2, OAS2, OAS3, OLFML2B, P2RX4, PBLD, PCK1, PCNA, PDCD4, PDK4, PDLIM3, PELI1, PEX2,
PIK3CA, PIP, PLAAT3, PLAAT4, PLCB1, PLCG2, PLEKHF2, PLSCR4, PPARG, PTP4A2, PUF60, RAB40B, RAMP1, RBBP8, RELB, RNASE1, RPS6KA5, RRAGC, SCGB1D2, SCGB2A1, SCGB2A2, SEC14L1, SELENOP, SERPINA3, SERPINA5,
SERPINF1, SIAH1, SLC1A1, SLC26A2, SLC26A3, SLC27A2, SLC30A1, SLC34A2, SLC35G2, SLC38A2, SLC4A4, SNX11, SOX9, SPATA2L, SPATS2L, SPINK1, SPON1, SPRY1, SUPV3L1, SUV39H1, SYNC, TBXA2R, TCIM, TF, TFPI,
TGFBR3, TJP3, TM4SF20, TMC5, TMPRSS3, TNFRSF17, TNFSF10, TOB1, TPBG, TPD52, TPM2, TRAF4, TRAPPC3, TSC22D3, TWIST1, TXNIP, UBR7, UGT2B28, UTP11, VPS37B, YTHDF1, ZBTB18, ZG16
